Gene list: PTGFR
Species: Homo sapiens
Database: Harmonizome dataset LINCS L1000 CMAP CRISPR Knockout Consensus Signatures
Description: prostaglandin F receptor (FP). The protein encoded by this gene is member of the G-protein coupled receptor family. This protein is a receptor for prostaglandin F2-alpha (PGF2-alpha), which is known to be a potent luteolytic agent, and may also be involved in modulating intraocular pressure and smooth muscle contraction in uterus. Knockout studies in mice suggest that the interaction of PGF2-alpha with this receptor may initiate parturition in ovarian luteal cells and thus induce luteolysis. Two transcript variants encoding different isoforms have been found for this gene. [provided by RefSeq, Jul 2008] (NCBI Entrez Gene Database, 5737)
Link: https://ncbi.nlm.nih.gov/gene/5737
Set type: gene perturbation
Association: gene-gene associations by differential expression of gene A following perturbation of gene B
Measurement: gene expression by L1000 assay

Increased expression (250):
SLPI, COG7, SSBP2, S100P, KLK8, TACSTD2, ANXA3, CARHSP1, LCN2, KLK10, CSTA, STXBP2, CLTB, TPM4, NPIPB3, AKAP12, BMP4, RASSF2, KLK7, ALCAM, TGFBR2, FOLR1, MAP7, GPM6B, VAMP8,
DEFB1, CFD, RNF167, CNTN1, NIBAN1, BIK, KLK6, KYNU, CRABP2, SERPINB5, DLST, ACTN1, CLU, S100A7, ABLIM1, AHNAK2, S100A8, ANXA1, CRK, ZMAT3, C7, RPS6KA2, CSRP3, EIF2S3, RSL1D1,
MAL, SCEL, RAD23B, EIF5A, HTRA1, TCF21, CALML5, CADM1, PITX1, BEX4, PPL, KLF4, THBS2, ZNF91, MED6, CA2, CHAC1, OSMR, FAM107A, XIC, MYRF, SPRR3, CAMK2N1, FBLN5, SORL1,
EPAS1, PLIN3, TRIM16, GPRC5A, FEZ1, S100A9, CALB1, GUSBP3, SST, WWC1, RAB11FIP1, RAB25, FGFBP1, MUC5AC, KRT23, DHRS3, AUTS2, NMU, FOXC1, METRN, FABP5, CPE, NR2F1, DLK1, EPS8L1,
TPBG, ZNF652, PIP5K1A, MNAT1, PCSK1N, ATP8B1, GPM6A, SCNN1A, HSPA8, MFAP5, MEIS2, FKBP5, IGFBP2, MID1IP1, BAX, LTBP1, SPRR2B, SYNPO, SCG5, THBD, PSCA, NPAS2, HSPA2, TMEM45A, PTHLH,
PI3, MRPS16, POLDIP2, MRPL18, IGLL1, PTK6, PEA15, MSLN, DSG3, MPO, CARMIL1, S100A11, PLK2, IER5, LHFPL6, RNASET2, B3GNT2, NELL1, RHCG, SPRR1A, KLK5, TARBP1, TBC1D8, MICB, MSMO1,
ARHGEF3, HIGD1A, KRT6A, ANOS1, ID3, IDE, HIP1, ZBED2, SAMHD1, QRSL1, MUC16, ATP6V1G1, NUDT9, QPRT, ARHGEF4, FLNA, ELL2, TNNT1, ITGB1BP1, KRT7, ZYX, PRPF4, ZKSCAN1, ACKR3, MYH10,
UBFD1, RDX, CDA, EFEMP1, STK10, RBMS1, DKK3, CITED2, ECM1, PODXL, FRMD4B, LYPD3, EPHA2, CCDC6, CCN5, ESRP1, COLEC11, SERPINB2, PHACTR4, CDKN1A, IFI27, NPR1, U2AF1, DCN, NOP16,
UBE2G2, EZR, CTTN, IGF2BP3, RHOD, KLK13, FABP4, PPP1R3C, AURKB, ALDH1A3, TRMT2B, YWHAB, YIPF5, PTGES, KLK11, KLF6, EPHA1, BLVRB, ERAP2, CEBPG, ITPR1, ITGB4, STAT3, SGCE, TGM1,
GASK1B, VANGL1, PTGIS, CRNN, FABP7, IL17RA, SH3YL1, RBM34, CERS2, FHL1, ELANE, CRISP3, MYCN, KAZN, MGP, TAGLN2, LMCD1, MAX, HIGD2A, ID1, FOSB, DKK1, TFAP2C, HIVEP2, IL10RB

Decreased expression (250):
TFF3, SERPINA1, CXCL13, PCK1, LYN, FABP1, OLFM4, XPO7, TIMM22, EPS8, CLCA1, RPS4Y1, AKAP7, RXYLT1, SLC26A3, FKBP11, GSAP, ACSL5, SERPINF1, ABCB1, CHI3L1, HNMT, EIF1AY, CEACAM7, PDHX,
ZBTB20, BEX1, DDAH1, TXLNA, VSNL1, TMEM158, TSPAN7, AKR7A2, SNAP25, PLS3, AKR1C3, KRAS, GPA33, ZBTB18, C4BPA, CCL19, IPO5, LGR5, SELENBP1, MEP1A, BCL2L14, RNF128, CFTR, IDO1, STK26,
CD8A, KDM5D, ATP8A1, SLC26A2, SCD5, REG3A, TBX3, SELENOP, MAOA, SPINK4, IGFBP1, CEACAM1, ELOVL5, PENK, ABHD2, LEF1, CXCL9, ZMYM2, SIRT3, CDH17, GCLC, SPON2, PLOD2, NUP58, MARCKSL1,
LGALS4, SEH1L, FAM13A, PRF1, KCTD14, PDLIM4, GSPT2, TMEM176B, GZMH, CDK8, CCL4, CDO1, ARSL, FNDC3B, GZMB, TLR4, UGT2B17, LGALS13, DNAJB14, FNDC3A, ACO1, STAP2, CDC42EP3, COQ8A, EPHX2,
ABCA5, MYBPC1, JCHAIN, UGT8, KRT20, LAMB1, GZMA, PLA2G7, S100A10, CIT, ALG13, HEPH, REG1B, USP12P1, FIS1, SFTPA2, DYNLL1, SPINK1, NOX1, HMGB1, SACS, GBP2, ECI2, LOC730101, TFEC,
PLAAT4, IL17RB, TTR, MLLT3, IL7, CES3, TNC, DNAJA3, NES, PTPRD, SATB2, PAGE4, ABCC4, NFAT5, CROCCP2, ACSM3, ALDH1L1, CD69, POU2AF1, NXT2, TFPI, PTP4A2, RUBCNL, PCOLCE, MS4A12,
TGFBI, TMEM38B, ENPP2, FBXO3, MDK, POLR1D, DHRS11, SCML2, KCNN2, LIN7C, PRDX4, PRR5, CNN3, PLA2G2A, UGT2A3, PARP4, POLR3B, MPP1, CD38, MRPS30, SGCG, RANBP2, PGGHG, EDNRB, SV2B,
TNKS, CTSZ, HACL2, CNTNAP2, MUC2, SFTPB, MAGEA3, GNG12, PARM1, POSTN, PDZRN3, PLAT, TBC1D4, ZG16, PSMD10, NR3C2, NHS, RNF43, ZNF552, ACSL1, MCTP2, DMBT1, GZMK, ARMCX5, CCDC86,
FANCL, HMGB2, AVL9, LY6E, APLP2, CTNNA2, VTCN1, DUSP2, APOBEC3G, B4GALT6, AGTR1, ENPP4, CYP2C9, PCCA, KLRD1, MET, YES1, DYNC1LI2, UBE2S, MYRIP, LMNA, GNLY, GTF3A, DEFA5, L1TD1,
GRWD1, MERTK, AGPAT5, NUDT11, CXCL2, THAP12, EML3, GABRP, LECT2, TFF1, CCL20, TCTN2, PNKP, SLC39A14, ZNF518A, CHPT1, PAPSS1, CD320, CRHBP, ALOX5, CAMKK2, APOH, ACSL6, RAB13, METAP1
